# OB-78-PA58_10uM

Organism: Homo sapiens
Source: Harmonizome dataset NIBR DRUG-seq U2OS MoA Box Gene Expression Profiles
Set type: drug perturbation
Association: gene-drug perturbation associations by differential expression of gene following drug perturbation
Measurement: gene expression by RNA-seq

Dose=10uM, Teglarinad, Glycerol-3-Phosphate Dehydrogenase (NAD+) Inhibitors;Nicotinamide Phosphoribosyltransferase (NMPRTase) Inhibitors;Signal Transduction Modulators;Inhibitory kappaB Kinase (IKK) Inhibitors targeting GPD1, NAMPT, CHUK (Novartis, 9961435)

Increased expression (29):
MT2A, MT1E, MYL2, SCNN1A, DDIT4, SERPINE1, RPS16, SPCS1, GMPR, BEX2, MYL6, RPL37, RPS18, MT1X, CAV1, PTPN11, HSPB1, PER1, NFKBIA, CEBPB, TMSB10, SMG8, SAA2, PPIC, RPL15,
CRYAB, PPDPF, GAPDH, MRPL52

Decreased expression (20):
KRT17, IER3, COTL1, SERTAD4, LAYN, KRTAP2-3, TAGLN, ACTG1, FGF1, MRPL14, RPL32, BOP1, IGFBP5, SELENOF, PDLIM1, RASGRF1, CNN1, OSBP2, BOD1, DEPP1

Link: https://pubchem.ncbi.nlm.nih.gov/compound/9961435
